Gene list: BRD-K85275009_methyl 4-hydroxy-2-(trifluoromethyl)thieno[3,4-b]pyridine-7-carboxylate MAY_9_HT29_24.0_h_10.0_um
Species: Homo sapiens
Database: Harmonizome dataset LINCS L1000 CMAP Signatures of Differentially Expressed Genes for Small Molecules
Set type: small molecule perturbation
Association: gene-small molecule associations by differential expression of gene following small molecule perturbation
Measurement: gene expression by L1000 assay

Increased expression (75):
- FABP6 (fatty acid binding protein 6)
- WDR7 (WD repeat domain 7)
- GABRP (gamma-aminobutyric acid type A receptor subunit pi)
- L1CAM (L1 cell adhesion molecule)
- TFAP2C (transcription factor AP-2 gamma)
- ZNF395 (zinc finger protein 395)
- MX1 (MX dynamin like GTPase 1)
- HERC6 (HECT and RLD domain containing E3 ubiquitin protein ligase family member 6)
- TUBA1A (tubulin alpha 1a)
- GREM1 (gremlin 1, DAN family BMP antagonist)
- LDOC1 (LDOC1 regulator of NFKB signaling)
- AMIGO2 (adhesion molecule with Ig like domain 2)
- GRB7 (growth factor receptor bound protein 7)
- PLAT (plasminogen activator, tissue type)
- RCBTB2 (RCC1 and BTB domain containing protein 2)
- IFNAR1 (interferon alpha and beta receptor subunit 1)
- PLCB1 (phospholipase C beta 1)
- CHST1 (carbohydrate sulfotransferase 1)
- IGL (immunoglobulin lambda locus)
- CD163 (CD163 molecule)
- DCN (decorin)
- CD44 (CD44 molecule (IN blood group))
- TUBB6 (tubulin beta 6 class V)
- IGFBP5 (insulin like growth factor binding protein 5)
- UBE2L6 (ubiquitin conjugating enzyme E2 L6)
- RARRES1 (retinoic acid receptor responder 1)
- DIPK1A (divergent protein kinase domain 1A)
- PDE8B (phosphodiesterase 8B)
- HSPA8 (heat shock protein family A (Hsp70) member 8)
- IL7R (interleukin 7 receptor)
- EFNB3 (ephrin B3)
- CD52 (CD52 molecule)
- PTPRO (protein tyrosine phosphatase receptor type O)
- CAST (calpastatin)
- FCGR2B (Fc gamma receptor IIb)
- VTCN1 (V-set domain containing T cell activation inhibitor 1)
- DENND1B (DENN domain containing 1B)
- XIST (X inactive specific transcript)
- CAMK2N1 (calcium/calmodulin dependent protein kinase II inhibitor 1)
- NRGN (neurogranin)
- ANPEP (alanyl aminopeptidase, membrane)
- DNAJC15 (DnaJ heat shock protein family (Hsp40) member C15)
- MAP1B (microtubule associated protein 1B)
- TMSB15A (thymosin beta 15A)
- INA (internexin neuronal intermediate filament protein alpha)
- PKIG (cAMP-dependent protein kinase inhibitor gamma)
- KRT7 (keratin 7)
- NRP1 (neuropilin 1)
- A2M (alpha-2-macroglobulin)
- SRGN (serglycin)
- PRKACB (protein kinase cAMP-activated catalytic subunit beta)
- RTN1 (reticulon 1)
- SOCS2 (suppressor of cytokine signaling 2)
- ITM2C (integral membrane protein 2C)
- 1060P11.3
- EXT1 (exostosin glycosyltransferase 1)
- IL1R1 (interleukin 1 receptor type 1)
- TMEM158 (transmembrane protein 158)
- CD9 (CD9 molecule)
- HBB (hemoglobin subunit beta)
- KRT13 (keratin 13)
- KRT23 (keratin 23)
- RGCC (regulator of cell cycle)
- POSTN (periostin)
- TRIB2 (tribbles pseudokinase 2)
- MAOA (monoamine oxidase A)
- TBX2 (T-box transcription factor 2)
- GSDMB (gasdermin B)
- CP (ceruloplasmin)
- EPAS1 (endothelial PAS domain protein 1)
- SLC6A8 (solute carrier family 6 member 8)
- ATP2B1 (ATPase plasma membrane Ca2+ transporting 1)
- HLA-DQA1 (major histocompatibility complex, class II, DQ alpha 1)
- CSGALNACT1 (chondroitin sulfate N-acetylgalactosaminyltransferase 1)
- CXADR (CXADR cell adhesion molecule)

Decreased expression (40):
AGT, ANK2, ATP6V0E1, CDC42, CELF2, CHCHD7, CLDN18, CLNS1A, CTSG, CTTN, DDX3Y, EIF1AY, FAR2, FGFR3, FOLR1, GAMT, GATM, GPX3, GSTA4, H2BC5, KRT10, PAK1, PDZK1, PPM1H, RAB4A,
RNF167, RPS11, RPS4Y1, RPS5, SCD, SCYL3, SERPINA1, SLC75A1, SORD, TFF3, TSPAN3, TSPAN8, TXNIP, USP6NL, ZIC1
